Set: 9hr amphotericin B
Species: Rattus norvegicus
Database: Enrichr library TG GATES 2020
Set type: genes differentially expressed in rat or human cells and tissues after a compound
Resource: https://toxico.nibiohn.go.jp/english/

Genes (133):
Stat3, Kng2, Pxmp4, Hck, Rbm48, Klf6, Npl, Elapor1, Mitd1, Fam117b, Ripk2, Fchsd2, Slc26a1, Irak3, Tafa2, Ddah1, Mfsd2a, Nrep, Zfand2a, Bmf, Stac3, S100a6, BCL2A1A, Jade1, Slfn3,
Plscr1, Ptprd, Enpp2, Ccdc127, Aldh5a1, IRGM1, Slc7a1, Pabpc1l2a, Ifitm3, Nupr1, Il7, Pawr, Hmox1, Acadsb, Eml2, Capg, Gpnmb, Nnmt, Rin2, Itgal, Bfar, S100a4, Fam98b-ps1, Ccl3, Obp3,
Afmid, Slc22a8, Atf4, Fer1l5, Per2, Plin3, Mal2, Isg20, Cyp17a1, Il1r1, Asl, Slco1a4, Thoc5, Slc1a4, Wsb1, Ddx39a, Calcrl, Cstb, Cd300a, Rnf8, Pdxp, Slc6a6, Cxcl10, Abhd2, Cxcl1,
Dao, Armc9, Ca3, Fads1, Fcnb, Gclm, Tifab, LILRB4A, Dsc2, Gfra1, Appl1, Prelid2, Pou6f1, Myo7b, Polr1g, Casp4, Cd320, Nfkbiz, Lcn2, Gas6, Hykk, Nr5a2, Bcl3, Onecut1, Ccl4,
Apol7a, C19h1orf198, Slc13a4, Ly75, Gngt2, Lurap1l, Homer1, Uba5, Cebpd, Rpia, Lbp, Cth, Ccl26, Akr1d1, Paqr7, Slc38a2, Pprc1, Psmb10, Nek6, Clec4a2, Pfkp, Bloc1s2, Cxcl9, LOC100912167, Nmnat3,
Fam149a, Bkgd, P2ry1, Taf4b, Mcl1, Msn, Slc25a48, Lgals3
